# Amiodarone-147 mg/kg in CMC-Rat-Kidney-5d

Organism: Rattus norvegicus
Source: Enrichr library DrugMatrix
Set type: genes differentially expressed in rat or human cells and tissues after a compound
Resource: https://ntp.niehs.nih.gov/drugmatrix/

Up-regulated or higher (303):
Hmgn3, Oxa1l, Smim7, Hk1, Bckdhb, Adtrp, Psmd2, Dcn, Fcgrt, Retsat, Pah, Arhgdib, Rhoc, Nop53, Clcn1, Ppfibp1, Dohh, Psma6, Ethe1, Gclc, Src, Snn, Mpnd, Cnn3, Ldha,
Cpt1a, Serp1, Hp1bp3, Psma4, Rpl12, Tubb4b, Selenow, Ypel3, Polr2g, Tfam, Npm1, Anxa5, Uap1l1, Rbbp7, Cox7a2l, Tmem50b, P4hb, Hspa2, Hnrnpa1, Ftcd, Acadvl, LOC494529, Cnppd1, Fem1b, Nudt4,
Anxa1, Igfbp5, Rab6a, Mtarc1, Rap1gap, Nrbp2, Mgll, Hadhb, Id3, Cdh1, Abhd14b, Psmg1, Slc31a2, RGD1561181, Psmc2, Ivns1abp, Rpl23, Srsf5, Slco1a8, Slc4a11, F5, Nherf1, Cyb5a, Minpp1, Phb2,
Lsm5, Ube2j2, Rbis, S100a13, S100a1, Glyatl2, Col18a1, Mpc1, Prps1, Cdo1, Psma5, Ppp1cb, Selenop, Bckdk, Fth1, Anp32e, Nupr1, Eci3, Churc1, Slc25a45, L1cam, Ibsp, Acadl, Wls, Sptbn2, Thada,
Camk2n1, Cxxc5, Cyp2e1, Ranbp1, Chmp5, Kiaa1191, Rnh1, Mal2, Snx33, Sostdc1, Tst, Dmgdh, Slc27a2, Akt1, Cp, Rps15, Csrp1, Pabir1, Maf1, Nnt, Cox5a, Grn, Pbld1, Sert1, Calm3,
Spp1, Gnb1, Urod, Macrod1, Igfbp3, Txnip, Sypl1, Arl1, Iah1, Nedd8, Pklr, Dpyd, Tmed10, Plpbp, Itm2c, Capg, Glmp, Creg1, Vps25, Slc3a1, Decr1, Slc22a2, Tspan8, Mrfap1, Tle2,
Plbd2, Hnrnpk, Dusp7, Tceal9, Rb1, Klhdc8a, Dst, LOC120102456, Cryab, Tmem14c, Bri3, Nlgn2, C13h1orf116, Psmc1, Ndfip1, Tacstd2, Ppp1r1b, Hpn, Cdipt, Hacl1, Ehhadh, Hadh, Ndrg4, Rps20, Ptcd3,
Slc48a1, Sptbn1, Nedd4l, Clcnka, Exosc4, Rpl10a, Pyroxd2, Acaa1b, Rps6, Icam2, Aqp4, Cmbl, Rps19, Slc6a18, Ctsl, Napa, Ppp2r1b, Gabarap, Acaa2, Psma1, Mbtps1, Ip6k1, C1galt1c1, Papss1, Rab11a,
Vnn1, Slco4a1, Micos10, Rab11b, Spon1, Fmc1, Slc12a2, Vdac2, Psme2, Mllt6, Trappc13, Rack1, Gpx3, Exosc5, Hmga2, Fhl2, Cela1, Tmt1a, Atp6ap2, Slc25a10, Cbx6, Slc38a2, Tbce, Rpl10, Fam149b1,
Irf7, Tspan3, Pdia3, Rnpep, Tpt1, Rpl39, Arf4, Atp5mc3, Sdcbp, Sat2, Hand1, Sec11a, Eef2, Crat, Pgk1, Ndufb5, Tmed2, Atp5mc2, Rpp14, Snx3, Gpha2, Copa, Uhrf2, Me1, Psat1,
Klc1, Thnsl2, Pttg1ip, Rbp1, Trim3, Haao, Plau, Crb3, Sptlc1, Ints14, Akr1b1, Pccb, Bola1, Septin4, Tpd52l1, Tmem82, Mtarc2, S100a4, Kti12, Isyna1, Gamt, Cops4, Slc22a18, Rps3a, Epcam,
Lgals3, Nedd4, Ezh1, Plet1, Ccng1, Ctdsp1, Lamp2, Acox1, Mecom, Use1, Acads, Snrnp27, Dstn, Plat, Smad5, Ldhal1, Ube2b, Uso1, Ctbp1, Jade1, Rpsa, Mgst1, Cstb, Sgta, Ndufa5,
Swi5, Pdk2

Down-regulated or lower (297):
Ldhd, Tmem252, Prxl2b, Zfp36l1, Plekha6, Srsf3, Wars1, Igsf11, G0s2, Capn15, Lman1, Cops6, Hspa8, Nfe2l2, Samm50, Rarres2, Atrnl1, Tsc22d1, Nrep, Tuba1b, RGD1565157, Adamts1, Tmem150a, Bloc1s2, Oplah,
Ndufb11, Vps29, Kat5, Sik1, Nme2, Dpp7, Prph, Fbp1, Fos, Park7, Anp32a, Psph, Dao, Rnls, Pef1, Col4a1, Herpud1, Sod1, RT1-Da, Pck1, Mrpl53, Hao2, Cisd3, Aldh6a1, Fads1,
Mdh2, Tomm20, Sertad1, Aqp7, Kifc1, Atp5f1a, Folr1, Abcb6, Enpep, Slc25a30, Khk, Ythdf1, UGT1A6, Cuta, Jun, Eif4a1, Baz1b, Vps51, Grhpr, Rab29, Serbp1, Bsg, Banf1, Hbs1l, Pfdn1,
Akr1a1, Rnf10, Nat8f3, Rps10, Srrm2, Pcolce, Ddc, Mrps7, Atp6v0b, Kcna2, Srsf11, Slc17a5, Slc25a25, Inpp5f, Ssr2, Cox18, Depp1, Cul3, Dnaaf9, Psmb4, Luc7l2, Uqcrc2, Hprt1, Cox19, Rexo2,
Gstm1, Gsta3, Atp1b1, Lage3, Thap4, Stmn1, Ugdh, Ywhah, Ptgds, Larp4b, Vim, Atp5po, Atp6v1c1, Prdx1, Hsbp1, Rpl29, Aadat, Slco1a1, C5h1orf174, Hip1, Rps8, Fam111a, LOC302085, Mrps12, Slc6a8, Ubqln1,
Brpf1, Acy1, Aspa, Tsc22d3, Ctsh, Ndrg1, Acsm2, Sft2d2, Gprc5c, Wdfy1, Hnrnpm, Bnip3l, Cx3cl1, Wdr1, RGD1563521, Mif, Akr7a3, Ndufs6, Fahd2a, Ncbp1, Lypla1, Slc4a4, Cryz, Gstp1, Gga3,
Agxt2, Tagln, Stmp1, Amfr, Tmed9, Tmlhe, Kdelr2, Ccn2, Krt7, G6pc1, Ndufb7, Auh, Degs1, Rpl32, Rps5, Uqcrh, Fam20c, Clp1, Hpgd, Hmgn1, Vegfa, Glod5, Acta2, Snw1, Atf3,
Clk3, Cd74, Gc, Cltrn, Coa5, Setd3, Slc25a4, Atp5f1c, Pnrc1, Tacr1, Uqcc2, Cxcl16, Gatm, Rin2, Tmem248, Sparc, Itpa, Zfp36, Calml4, Dek, Lrp2, Plac8, Pecr, Hypk, Eif5,
Tpm2, Adora3, Stx7, Ipmk, Glul, Cic, Mpp1, Flna, Col6a3, Ces1e, Col4a5, Eef1b2, Emc3, Anpep, Chpt1, Snx2, Slc7a12, Pts, Arid2, Commd8, Ndufs2, Msrb1, Dgkg, Rab5if, Mrpl27,
Slc19a1, Ndufb8, Gclm, Rnf19a, Rsrc2, Mrpl32, Pnpla2, Slpi, Echdc1, Rpl35a, Hspa5, Mrps35, Lactb2, Tff3, Arpc1a, Pfdn5, Erp29, Dazap1, Slc22a12, Apoo, Bkgd, Rpl6, Popdc2, Vapb, Trak1,
Eln, Taf4, Ces1c, Id2, Tmem183a, Mrps5, Fh, Alas2, Spp2, Pelo, Trappc1, Abhd17c, Add3, Arl2bp, Fxyd2, Ran, Fam32a, LOC690109, Urm1, Irf1, Rps11, Crym, Prelid1, Ndel1, Btg2,
Umod, Btf3, Cfl1, Upb1, Defb1, Per1, Zfp354a, Son, Ciao2a, Idh3g, Atp2b1, Ccnt2, Lamp1, Nomo1, Ndufa3, Mrpl16, Ybx1, Atp5mf, Osgin1, Calb1, Galnt2
